Organism: Homo sapiens
Source: Harmonizome dataset Tahoe Therapeutics Tahoe 100M Perturbation Atlas
Set type: drug perturbation
Association: gene-drug perturbation associations by differential expression of gene following drug perturbation
Measurement: gene expression by RNA-seq

Increased expression (100):
DDX1, PTMA, HSPA5, VIM, AHNAK, COL1A1, DST, ANXA2, HSP90AB1, LMNA, GULP1, COL3A1, TPT1, HSP90B1, MAP1B, KDM3A, HSP90AA1, HMGB2, LPIN1, HELZ, SCN9A, HNRNPA2B1, KMT2E, NUCKS1, DSCAM,
CANX, PCDH9, TOP2A, RPL19, EIF1, KMT2C, LRRFIP1, SSBP2, WAC, MAP4, UBR5, ZFAND3, SYT1, DLC1, MDM2, SPAG9, ADGRG6, NPEPPS, MBNL2, ACTG1, HNRNPU, TLK2, PABPC1, AP3B1, SPTBN1,
NCAM2, SQSTM1, SMG7, MBD5, AKT3, DHX9, XPO1, CENPF, SETD5, ANKS1B, GARS1, RAB1A, PTK2, P4HA1, ZNF804A, PRPF40A, HNRNPA1, RPL37A, TPR, PRRC2C, OGA, TTC3, LCORL, MARCHF6, RBM39,
TOX, KPNB1, NAMPT, MYH9, CCNY, USP3, NAP1L1, UBA2, SRP72, QKI, ACSL3, CCND1, XRN2, PICALM, OTUD7B, IARS1, EGLN1, RIOK3, RPL12, NPM1, CD36, S100A6, EIF3A, HIF1A, KIF5B

Decreased expression (100):
IGF2 LSAMP AKAP12 PTPRD DPH6 NALF1 THSD4 KLHL13 BCAS3 LGR5 NRG1 PRKCA NPAS2 MAP3K1 ANTXR1 PDE4D TRIO CD55 FNDC3B PTPRE PLAT LRFN5 BICD1 SIK2 PTEN
COL4A5 VCL GNG2 MYCN PDE3A PHLDA1 TENM4 ITPRID2 PSD3 CHD9 GAB2 FNDC3A EFNA5 PITPNC1 SMYD3 GPC5 ADAMTS9 ANGPT1 EGR1 SPRED1 IGFBP3 BBX PLEKHA5 NF1 BPTF
HMGA2 ARHGAP9 SLC2A3 GBE1 TBX2 SH3RF1 PDE10A B3GALT1 VMP1 MMP16 GPC6 NFAT5 NCOR2 COL4A6 NRP1 STK38L CACNB2 GLCCI1 AMOTL1 GLI3 MEF2D SPRED2 ETV1 ANKRD12 DNM3
IMMP2L VEGFA TAS2R14 MSI2 AGAP1 IGF2BP3 SSH1 SKIL ATXN10 RET SLC6A6 ELL2 SOX9 CEMIP POTEF EPAS1 LONRF2 FMN1 HAS2 POLR2A APPBP2 SH3PXD2B EDNRA KDM4C PHACTR2

Gene list: Trametinib (DMSO_CHP-212
Trametinib (DMSO perturbation in CHP-212 cell line (Tahoe Therapeutics)
